Organism: Homo sapiens
Source: Harmonizome dataset Carcinogenome Chemical Perturbation Carcinogenicity Signatures
Set type: small molecule perturbation
Association: gene-small molecule perturbation associations by differential expression of gene following small molecule perturbation
Measurement: gene expression by L1000 assay

Increased expression (235):
CDPF1, CBR3, TXNRD1, TRIB3, ABHD4, INPP1, PMAIP1, DDIT4, KLHL21, PRAF2, DDB2, MTHFD2, LCN2, DNAJB2, ANKRD10, ABL1, FOSL1, KHDC4, KEAP1, ADRB2, BLCAP, MLLT11, TUBB6, CCP110, ABCB6,
RPS6KA1, PCK2, HERC6, RRAGA, ZBTB35, RALGDS, LOC122526780, STX1A, INPP4B, CLPX, TBC1D31, NISCH, MICALL1, RGS2, SQSTM1, SESN1, VAT1, RAP1GAP, DUSP14, IL4R, GPATCH8, ADO, IER3, VAV3, MYLK,
GADD45A, EIF4EBP1, FNBP4, SCYL3, PRKCH, TBC1D3G, DIP2A, NANOS3, KCNK1, IGHMBP2, ARHGEF2, IKBKE, APBB2, CPSF4, SKIC2, TERT, TCERG1, TERF2IP, ELAC2, PLK3, KDM5A, AEN, TUT7, PRR15L, HGS,
NRDC, TRIM66, SPSB1, RELB, PRKCD, SLC3A2, SLC25A28, DNM1L, GPC1, DUSP6, NPIPB5, PILRB, CDC25B, CDCA4, CAMTA2, TOMM34, CYCS, PHGDH, ULK1, TRIP12, MCOLN1, TTC19, SAMD9, NOLC1, PNKP,
CNPY3, MAPKAPK2, TEX10, PPIE, ZCCHC8, ODR4, PIGG, PLD2, TNKS2, XPC, ABHD6, PTPN9, FDXR, KDM6B, MUTYH, DAPP1, COQ4, PPRC1, PSPC1, ANKRA2, INPP5E, ZFPM1, DVL3, DNTTIP2, S100PBP,
RCBTB1, ITGA5, LARP6, TJAP1, ELMO3, PHLDA3, CCNL2, ZDHHC11B, ALDH3A1, SEPSECS, COL7A1, ECD, HPSE, SACS, ABCF3, CALCOCO2, POLD4, APOL6, KDM5C, NT5C2, ARAP2, CDC45, POLR3D, ADM, LSR,
SLC7A11, AARS1, CDK5R1, MYL5, TSC22D3, FOXK2, CSRNP2, EIF6, FAM193A, PHF2, RSPH10B2, UPP1, ADPGK, BTNL8, JPT1, CCNL1, IP6K2, GSTZ1, CCNF, CASC3, CASP10, DNAJB14, NQO1, RAB11FIP2, TASL,
MICAL1, NUP58, TBPL1, CCT3, TLR4, IKZF1, BBC3, RHOB, UIMC1, GABARAPL1, STAT3, TKTL1, SACM1L, ZFC3H1, ZNF282, NBPF10, RIN1, GRB10, ALAS1, MAPK12, RXYLT1, DUSP5, EI24, LOC128125814, BTK,
DUOX1, CD247, ATRIP, CST7, TEX264, ZNF557, MTO1, NUP85, SMPD4, EGR1, PRPF3, ANKZF1, KCTD9, TATDN2, KYNU, CDC37L1, CAPN1, TRAFD1, ZNF79, UPF3B, RFNG, TBC1D2, CLIP1, PARP6, TIGAR,
CASP4, H2AC25, BAK1, PSMC3IP, HROB, TBC1D10B, SPACA9, NPIPB4, MAP3K14, IRAK3

Decreased expression (295):
GNAS MNAT1 B4GAT1 PSRC1 RPIA SLC25A13 PECR PKIG USP6NL HMGCR CCNB1 PEG10 ZMIZ1 CDC20 LDHD ITFG1 PLS1 PUF60 ANO10 MSRA HMGCS1 PROS1 TARBP1 PCCB PGM1
ZW10 HMGA2 YME1L1 CNDP2 RSU1 GDPD5 SLC35F2 TM9SF2 CDKN1B BNIP3L ALDOC FDFT1 DENND2D ECH1 ERBB2 ADAM10 SCARB1 HS2ST1 LRPAP1 ISOC1 PARP1 PRPF18 EPB41L2 PGAM4 C2CD5
SOAT2 DERA HEY2 ICAM3 IDI1 CD58 ATP5F1C AKAP8 SCGB1D1 PCP4 HYOU1 NAV2 KLHDC2 PRCP HEY1 KDELR2 CXCL2 ENTREP2 BTBD8 PRUNE1 RPN2 GLYAT ILK S100A4 TGFBR2
NLRP2B NDUFS4 BNIP3 POLR2I EDN1 TCF7L1 EIF2AK3 VPS28 SLC2A6 RHOBTB1 EMID1 CRELD2 PLK1 TLCD3A SSX2IP PHKB MSX1 OXR1 CEP112 AICDA HIBCH MOCS3 HAT1 STMN1 LRRTM4
THNSL1 NR2F6 NUS1 PCBD1 ID2 DYNC2LI1 CFHR5 SLC2A10 PAK4 CX3CL1 MATN2 SLC66A2 NLGN1 SCRIB SOSTDC1 SORT1 CARMIL1 NCAPD2 ZNF780A DCPS ATP5F1E HDAC2 FIG4 TCTN1 MDH1
CSRNP3 IFNA2 MATCAP2 ANO2 ZNF287 NRTN GNGT1 TOP2A CDH18 NLGN4Y TLL1 PPP1R9A DKK4 TUBA1C NELFCD PDE6H KDM3A THEM6 PDIA6 ZNF250 NPTX1 PCOLCE2 AURKB SARS2 TMSB4X
EVL MTPAP SLC35A1 UBE2L6 RRP12 PYCR3 CNTN6 UTP20 JPH2 MARCKSL1 GATM LGR4 H3-3A TCEAL4 SPRYD7 RIT2 SLC5A4 KIN KCTD11 URI1 AKR1D1 MINPP1 PDE8B CA10 NUCB2
SNTG1 LDHA COMMD10 FAM149A MYLK3 DECR1 TRPM3 PCDHB3 KIF14 LPA CHL1 HNMT OSBPL10 SLC2A2 NDUFB6 DNAAF2 GPHN LOC112694756 EBAG9 ZNF696 PPARA RNF103-CHMP3 AGPAT3 E2F5 LSM14A
FABP3 NME4 AKT2 ITM2B ZBED8 INTS9 CDK1 ATP7B DPM1 PHF10 EML1 ASXL3 UBE2N ARHGEF40 LRP5 SERPINF2 HSF1 FXYD7 FGFR4 FARP1 SLC39A4 SYT17 EPHA7 CALM2 ALDH8A1
FAT1 KAT8 WDR7 ZBTB14 DAG1 ZNF274 TMLHE MAP3K4 GGH MTARC1 EPHA5 AANAT MYL9 STMN3 CUTA PTK2B PNPLA3 ZXDB THAP9 MTNAP1 SERF1A FABP7 RPL36AL AGGF1 TBC1D22A
ZNF334 SGCE BLMH HSPBP1 POLE2 SLC45A2 SLCO4C1 LRP6 TMEM50B ATP5MG PCBP1 SHISAL1 THAP11 LOC124907782 SDHB PLEKHA5 ZNF16 MYH7B SSR3 DNAJC28 MOGS TRHDE FHL2 GCM1 ESM1
IGF2 TUBA1B ACTG1 LIPC SF3A1 DHX57 DIRAS2 AGBL3 NDRG3 LGALS8 PPP2R3A WDR37 FGF3 RGN ENY2 CYP19A1 NUDT4 ASB13 CAPZB TLX2

Set: CRCGN008_HEPG2_24H:O14
3'-methyl-4-dimethylaminoazobenzene 24.6 um perturbation at 24 h in HEPG2 (Carcinogenome)
